Organism: Homo sapiens
Source: Enrichr library Sciplex Drug Perturbation Signatures 2025
Set type: genes differentially expressed after treatment with a drug or compound
Resource: https://jaspar.elixir.no/

Up-regulated or higher (497):
ABCA3, ABHD5, ABTB2, ACBD6, ACER3, ACO2, ACOX1, ACSL3, ACYP2, ADAMTS14, AHI1, AK4, ALDH1A2, AMBRA1, AMFR, ANK3, ANP32A, ANTXR2, APOBEC3C, ARFGEF2, ARHGAP15, ARHGAP18, ARHGAP21, ARHGEF12, ARID1A,
ARID3A, ARL5A, ARLN, ASH1L, ATAD2, ATF6, ATG10, ATP5F1C, ATP5PO, ATRX, AZIN1, B3GALNT2, BAZ1B, BAZ2B, BCAP31, BCL2L1, BCL2L13, BLMH, BLTP3A, BMP2K, BMPR1A, BPTF, BRAF, BRD4, BRF1,
BRIP1, BTNL9, BUB1, BZW2, CADM2, CALR, CAPN7, CCDC7, CCDC91, CCM2, CCNI, CD46, CDK6, CEBPZ, CELSR2, CEP350, CEP57, CERT1, CFAP161, CFLAR, CHCHD3, CHD1L, CLASP2, CLCN3, CLCN4,
CLIC4, CLIP2, CMC2, CMC4, CNNM2, CNOT4, CNST, COCH, COP1, CORO1C, CPED1, CRADD, CREBRF, CREM, CRLF3, CSPP1, CTSB, CTSC, CYRIB, DARS1, DCAF16, DCAF7, DCBLD2, DCP2, DEK,
DENND4A, DENND5A, DESI2, DHDDS, DIP2A, DNAH8, DNAJC5, DNAJC9, DOCK2, DPY19L1, DPY19L3, DSCAM, DYNC1H1, DYRK1A, EDEM3, EFNA5, EIF3B, ELAVL1, ELL2, ELOVL6, ELP4, EPB41L2, ERBIN, ESYT2, ETNK1,
ETV5, EXOC2, EXOC4, FAM120A, FAM168B, FAM174B, FARP2, FARSB, FBXL17, FLOT1, FN1, FNBP4, FOXRED2, FXYD5, GAB2, GABPA, GABPB2, GALNT15, GAN, GCH1, GDNF, GIPR, GMCL1, GMPR, GMPS,
GNL1, GNL3L, GOLGA8B, GPAT4, GPATCH8, GPCPD1, GPHRA, GPR107, GPSM2, GRB2, GRIN2D, GSE1, GSK3B, GTF2F1, GTF2H1, GTF2IRD1, GTF3C1, HACD3, HADHA, HBA1, HEATR5B, HECTD1, HERC2, HERC3, HIPK2,
HIVEP1, HMBOX1, HMGCS1, HOMER1, HPCAL1, HS2ST1, HSF1, HSP90B1, HSPA4, HYCC1, IDI1, IFRD1, IFT88, IGSF1, ILF3, INSIG1, INTS6L, INTS7, IP6K1, IQGAP1, ISG20L2, ISOC2, ITCH, ITGB1, KAT6A,
KDM5B, KHDC4, KIF13A, KIF24, KIF5B, KLHL8, KMT2C, KMT2E, KPNA4, KRT18, LARP1, LARP4B, LBR, LDAH, LIMA1, LMAN1, LMNA, LOC112694756, LRIF1, LUC7L3, LYRM4, MACF1, MAN1A1, MAP2K1, MAP3K7,
MAP4, MAP4K3, MAP4K4, MAPK1, MAPRE3, MARCHF7, MAU2, MBNL1, MBTD1, MCM9, MED14, MED28, MGRN1, MICAL2, MLH1, MLXIP, MORC3, MORF4L1, MRPL13, MRRF, MSI2, MSN, MTPN, MUSK, MYBL2,
MYSM1, NAE1, NAMPT, NBAS, NCLN, NDRG1, NDUFA5, NEMF, NF1, NFATC3, NFU1, NFX1, NMT2, NMU, NPC1, NPR2, NSD3, NUCB1, NUCKS1, NUDCD3, NUDT3, NUDT4, NUP107, NUP62, NUP88,
NUP98, ORC4, OSTM1, OXCT1, P4HA1, PARD3B, PARP1, PBK, PCBD2, PCDH9, PCDHB16, PCED1B, PCF11, PCMT1, PCNT, PCYT1A, PDE3B, PDIA3, PDPK1, PDS5A, PHF3, PHIP, PHTF2, PI4KA, PIAS1,
PIGU, PJA2, PLAGL1, PLEC, PLEKHM2, PLK1, PLK4, PNISR, POU2F1, PPP1R12A, PPP1R9B, PPP2R5C, PRDM2, PRIM2, PRKAR2A, PRKAR2B, PRKCB, PRKCQ, PRKDC, PRKRIP1, PRR11, PRRC2B, PSME4, PTPN1, PTPN11,
PUM3, R3HDM1, RAB10, RAB11FIP1, RAB3GAP1, RACK1, RAD18, RAD21, RAD51B, RAI14, RALY, RAP1A, RAP1B, RAP1GDS1, RARS2, RBM17, RBM33, RBM39, RELCH, RHAG, RHBDD1, RHD, RHEB, RHOBTB3, RHOG,
RICTOR, RNF111, RNF168, RNF213, RNF24, RPL32, RPL7L1, RPLP2, RPS2, RPS6KA3, RRP1B, RSBN1L, SACS, SAFB, SCD, SCMH1, SCML2, SCN9A, SDF2L1, SEC11A, SEC24A, SENP6, SERINC3, SERTAD2, SET,
SF1, SFT2D2, SFTPA2, SIRAL2, SLA2, SLC1A5, SLC20A2, SLC25A3, SLC25A37, SLC27A2, SLC2A3, SLC38A10, SLC38A2, SLK, SMAD3, SMARCC1, SMARCC2, SMG1, SMG7, SMURF1, SMURF2, SMYD3, SNAP29, SNF8, SNRNP70,
SORT1, SOX6, SP3, SPATS2, SPRED1, SRBD1, SRGAP2C, SRP54, SRRM1, SS18, STAT3, STAU2, STEAP1B, STK24, STK38, STRIP2, STRN, STT3A, STXBP5, SUPT3H, SWI5, SYMPK, SYNCRIP, TBC1D14, TBC1D15,
TBC1D5, TBL1X, TERF1, TESMIN, TEX10, TFCP2, TGFBR3, THEM4, THOC2, TLK1, TMEM131, TMEM168, TMSB10, TNPO3, TNRC18, TOP2A, TPM3, TPP2, TPRN, TPX2, TRAK2, TRIM24, TSPAN5, TTC28, TTC3,
TUBB, TUBB6, TUT4, UBAP2, UBE2E1, UBE2L3, UBE2V2, UBN2, UBQLN1, UBR1, UBR5, UCK2, URM1, USP20, USP36, USP49, VAPA, VIM, VKORC1L1, VPS37C, VPS41, WASF2, WASL, WDR59, WDR70,
WDR73, WEE1, WWC2, XRCC5, YEATS2, YWHAE, YY1AP1, ZBTB46, ZC3H15, ZEB2, ZFC3H1, ZFPM2, ZFR, ZMIZ1, ZMYND8, ZNF217, ZNF292, ZNF394, ZNF518A, ZNF562, ZNF644, ZZZ3

Down-regulated or lower (499):
HSDL2, CTNNA1, ACSM3, MTF2, COMT, FBXO42, INIP, SEC14L1, NVL, SLC31A1, PTK2, STIP1, NSUN6, APLP2, ABL2, FTO, GSTCD, KIDINS220, SIPA1L3, POLR3A, MEIS2, MTDH, TFRC, PPP4R3A, VTI1A,
MARCHF3, ZCCHC7, JAK1, ATAD2B, HLTF, ELOF1, ITFG1, LRPPRC, THADA, FNDC3B, TAF15, TSC22D2, BCR, SPOP, R3HDM2, EIF4G3, WWOX, PARD3, SBNO1, HSPA9, KLHDC10, SEMA4B, HP1BP3, PPP6R2, RNF10,
KIAA1958, ARIH2, ICE2, MTHFD1L, UBE2D2, LTBP1, TUG1, NEBL, PTBP1, LMBR1, MAP3K5, BCL2L2-PABPN1, SCFD1, TJP1, RSRC1, MAML2, HNRNPF, TRAP1, KARS1, UGGT2, COLGALT1, RAD9A, TAF12, SLC25A21, SRP72,
INTS9, MOB1B, RABEPK, WARS1, DNAJC6, PDXDC1, RMND5B, IBTK, POM121C, VAC14, RHBDD2, CDC27, SOS1, ATP5MC3, CCT5, HECTD4, TOR1AIP2, CELF2, PLD3, TPM4, FAM241A, RHOT1, GGNBP2, NFE2L2, ECHDC1,
PLIN3, MMAB, P2RX1, SLCO2B1, SLC30A9, MAPK8IP3, DDX10, PMS1, ARID3B, RPS6, PSMA1, OTUD5, USP47, CC2D1A, ERI3, KPNB1, COX5A, LRRC59, VCL, SELENOF, SSR1, PLEKHA5, GART, SLTM, RC3H1,
NDC1, LYN, KNTC1, PTPN7, TYW1, DIAPH1, TBC1D12, RB1CC1, ENO1, CHKA, HSP90AB1, RPS15, TIAM2, DOCK8, GOLGA4, USP15, TONSL, MYO9B, WDR27, POLR2L, CBR4, NCOA1, DDX50, CALU, MBOAT7,
MRPL37, RELN, MYO18B, DROSHA, PIP5K1B, SCFD2, HNRNPA3, SREBF2, SLC7A11, CRK, AHCYL2, FBXL13, GLB1, ATOSA, HYCC2, CNDP2, ARF1, SPTLC2, FAM222B, SLX4IP, RIC8B, ACSL4, EPS15, RNF169, TIMM44,
LIN28B, MRPS27, MITF, GGPS1, EIF3J, PI4KB, MZT2B, LSG1, SLC22A4, SRGN, DIAPH3, USP32, SOCS4, CDKAL1, TFDP2, NUSAP1, RPL13A, CAP1, EIF1, EIF2S3, NR6A1, NFYC, UBE2K, CUL5, DAPK1,
PPIL2, ARL8B, PPRC1, HMMR, GABRA3, NRDC, SIK3, CDC25C, ZRANB2, CLIP1, ABL1, G3BP1, PICALM, CENPF, AP1G1, UBA6, SLC9A8, P4HB, DMD, CTBP2, PDLIM5, ITFG2, RTN4, CUX1, CHD9,
RBL2, FASTKD1, TRAPPC8, AAK1, EPRS1, RPS6KC1, CPSF7, XRRA1, CSE1L, HID1, PRPF38B, HPS5, ZDHHC5, STRN3, ZNF146, DRC8, AP2M1, RAB3GAP2, SCAND3, SRMS, PARK7, PRKAA1, RPAP3, AKIRIN1, SCARB1,
MSH6, BDP1, KIF11, RAB7A, FBXO28, TRPC4AP, GAPVD1, ATF7IP2, TAC4, TTF2, VRK1, CR1L, PAN3, VHL, HLCS, VPS53, SCAI, HIBADH, CORO2A, ASPM, COX8A, KDM1A, COASY, LCLAT1, CKAP2,
RERE, ATP6V0A2, NSMAF, TAOK1, MCU, SAV1, SLC25A2, OGDH, LIMD1, NAP1L4, DAAM1, HBG2, RC3H2, PSPC1, TRIM33, MBNL2, CSDE1, SUSD6, BLVRB, CCDC57, GRB10, RPS16, RARS1, TXN2, RFX7,
GLYR1, PRKCA, KRT8, METTL15, CLTC, MFSD11, CDK13, MARK3, ACLY, PPP5C, TMPO, DNAJC11, CENPC, CEP104, KIAA1328, ZFAND3, VPS13C, SLC38A1, FANCA, USP42, ZNF207, ATG4B, NEDD4L, COPS2, PPM1G,
CTSL, IQCB1, VPS45, LRRFIP2, LDLR, RNGTT, GATAD2A, FAM168A, SART3, UBP1, MMS22L, YME1L1, ECI1, GOT2, CMTM6, NFIA, MPHOSPH9, CNKSR3, CBFB, RBPJ, NKTR, ATG13, KAZN, SLC71A2, RPS11,
CSNK2A2, GFPT1, TMEM87A, HEATR1, MAGI3, SMARCA4, GEMIN5, SKAP2, RPS18, EYA3, UBA52, HDLBP, HIC2, MAPK9, TMEM181, GULP1, SND1, RAC2, HNRNPU, PPM1E, GORASP2, GLCCI1, EHBP1, SSH2, PRKCSH,
TMEM120B, ST3GAL3, DENND1A, EEA1, IFT172, LARS2, TPR, MAML1, AGAP1, TMEM135, GAPDH, FGF13, CARS1, INPP5B, FHIT, SYNJ2, DKC1, THRAP3, SPTBN1, ERP44, SLC5A3, GON4L, ALG13, ZC3HAV1, AHNAK,
LRRFIP1, PTH2R, TFF1, KTN1, IGF2BP2, MYO1D, FLT1, NOL9, NUP155, MVD, MYO16, RBM14-RBM4, DCHS2, TAB2, ADD3, SLMAP, MCAM, TTC33, USO1, KAT2B, HSPA5, ODF2, TMEM165, KIF14, DLG1,
GIGYF2, ATP2C1, SGMS1, BTBD7, PHF14, UBA2, POGZ, FBXL4, RDH11, SKA2, RPL35A, SETD5, TNIK, CHML, SACK1A, INVS, SASS6, NGLY1, RORA, ZKSCAN1, CRKL, ARPC5L, AGO3, RAD23B, CHEK2,
GGA2, PARVB, ZNF445, PCSK7, VPS13D, MEF2C, KDM2A, PPP2R5E, NDUFS4, CFAP251, SAMD1, PXDN, QRICH1, USP33, APBB2, SUMF1, CHD7, UBE4A, ZFPM1, CHD4, LSM14A, ATXN2, NACA, EIF2B3, CDYL,
PRPF8, IMMP2L, HIPK3, TMEM184B, AFF1, MTREX, NSMCE2, SEPTIN7, MACO1, CAPRIN1, PPP2R2A, NCALD, BCOR, ZNF789, ZDHHC3, MRPS18B, UBE3C, ATP5F1B, HELZ, FUS, SPIRE1, ANP32B, ROCK2, ALDOC

Gene set: K562 MARAVIROC 1ΜM 24H
